NUDT18
Homo sapiens, CM4AI KOLF21J CRISPRi Gene Perturbation Atlas, Harmonizome

Up-regulated genes (236):
ABCA10, ABO, ACE, ACKR5, ADAD2, ADAT3, ADRA1A, AGAP2, AJM1, ALKAL1, AMOTL1, ANKRD30BL, ANXA10, ANXA8, APOB, APOBEC3A, APOL3, ARHGAP20, ARL13A, ARSF, ARSJ, ASB12, ATP2B3, ATP6AP2, ATXN3,
BATF2, BLNK, BLOC1S3, BPGM, BPIFC, C10orf105, C17orf113, C1orf162, C20orf144, C6orf118, C9orf152, CA2, CALHM1, CALR3, CAPN9, CARNS1, CBLIF, CBY2, CCDC166, CCDC78, CCL27, CD36, CD69, CDH15, CDHR5,
CEBPE, CELSR1, CENPE, CFAP107, CFAP210, CFAP97D2, CH25H, CHST5, CLIC5, CNTF, COX7B2, COXFA4L3, CYB5R4, CYP26A1, CYP3A4, DCUN1D5, DLK1, DMP1, DNAJB13, DRC7, ENTPD8, EPCIP, EQTN, FAM167B, FAM3D,
FLI1, FOXR1, FSHR, FUT6, G6PD, GABRA4, GARIN1A, GBP2, GBP3, GCKR, GCOM1, GDF9, GNG8, GOLGA6B, GPR35, GPX6, GREP1, H3-5, H3C14, HES3, HIGD2B, HRH1, HTR6, IGF2BP2, IL17F,
IL21R, INTU, JAML, KCNA6, KCNA7, KCNJ9, KCNK16, KCNMB1, KHDC3L, KIAA1549L, KLHL34, KLHL6, KY, LEP, LMAN1L, LOC107986837, LOC124906010, LRRC43, MCTS1, MIA, MIER2, MMP10, MROH5, MRPS26, MS4A1,
MS4A6E, MYBPHL, MYEOV, MYH3, MYO16, NAA35, NAP1L4, NCAPD2, NCF1, NDRG1, NOD2, NPAP1, NR1I3, NRARP, NRROS, NRSN1, NSFL1C, NTSR1, NYX, OCM, OCRL, OOSP1, OPRL1, OR2A5, OSBPL10,
P2RY12, PCARE, PCDHA6, PCDHB6, PCDHGB3, PCP4L1, PDE6C, PDZD9, PDZRN4, PIP4K2A, PLA2G4D, PLAAT4, PNLIPRP2, PNRC2, PPP1R3C, PSMA8, PTGER1, PTGFR, PTPN22, PURG, RABL2A, RBBP8NL, RHOXF2, RWDD1, SCNN1B,
SCRT2, SET, SETD1A, SETD3, SLC25A47, SLC28A1, SLC32A1, SLC35D3, SLC38A8, SLC39A6, SLC5A1, SLC6A2, SMIM38, SMPX, SOST, SP6, SPAAR, SPATC1L, SPMIP7, SPX, ST8SIA4, SYTL4, TACR2, TACSTD2, TAX1BP3,
TBC1D3L, TBX3, TCEA3, TCHHL1, TCN1, TFG, THSD8, TIGD3, TMC3, TMEM176A, TMEM217, TSPYL1, TYK2, TYRP1, UCP3, UFSP1, UPK1B, UTS2R, VCX3A, VSTM2A, VWC2L, WDR73, WEE2, WRAP53, ZAR1L,
ZBTB16, ZFP92, ZMYND12, ZNF256, ZNF280B, ZNF532, ZNF546, ZNF70, ZNHIT6, ZPBP, ZSCAN20
